PLAGL2_deficiency_GDS3010_139_mouse_embryonic small intestine
Mus musculus (genes given as human orthologs), Harmonizome dataset GEO Signatures of Differentially Expressed Genes for Gene Perturbations

Study: GDS3010
Link: http://www.ncbi.nlm.nih.gov/geo/query/acc.cgi?acc=GDS3010
Set type: gene perturbation
Association: gene-gene associations by differential expression of gene A following perturbation of gene B
Measurement: gene expression by microarray

Increased expression (206):
CYP2S1, SMIM19, SMARCD1, KCNH8, KCNQ2, CA4, UBE2E3, ZNRF4, IFI35, BRIP1, RGS8, VCAN, THSD7A, SCG5, GTF3C2, PSPN, VIPR2, ALPI, MACC1, SLC2A5, COL24A1, MRPS18C, FOXRED2, MAP2K7, EPHA10,
HPSE, HPDL, CITED1, S1PR3, AGAP3, PAIP2, EGFR, PPP1CA, PHLDA2, RABGGTA, HOOK1, SCD, KLK8, GALNT1, ARL14, FAM3D, MBD1, SAPCD1, GPAA1, RASSF2, IWS1, GPX2, ENO3, ABCG5, MICAL1,
CLCN2, CYP4V2, LTC4S, FABP6, CCDC92, TPX2, GNMT, SYT5, CP, IL6, NPB, NXF3, RETSAT, ZDHHC16, SV2C, NGRN, MOB1A, NDST2, ARHGEF16, ADH7, ACOX2, CLDN3, FMNL3, ENTPD5, ZNG1A,
VNN1, FGD6, PLK3, CREB1, KLK4, GNG5, CHDH, RHAG, TBX20, RDH16, WNT2, FANCI, ING4, TMEM130, GTF2H4, CYP27A1, ADH4, YWHAB, TLX1, FCHO2, PTCH1, CYB5R5, GPT, GSTM5, PARN,
C2CD5, STRA13, CCR4, DNASE1, FAM3B, ZYG11A, SLC35G1, GJB3, CDA, XPA, IGFBP1, ATP13A4, SLC22A4, SLC5A12, SULT2B1, ATRX, ENTPD8, RABL2A, KRT20, NEDD8, ANXA2, HLA-E, TMEM11, ITIH2, PPP2R2C,
TP53BP2, SLC27A2, ZFP90, THRAP3, TMIGD1, PITPNB, DCDC2, CYP2B6, DOCK3, GDPD2, SHISA9, ZCCHC8, SLC41A2, ACAP1, KRT12, NT5M, ARL5B, PIK3R3, ARHGAP36, GRK4, ECSCR, SLC2A9, CRTAP, SNRPB, SH2B3,
RPL19, HPX, AHSG, APOA2, ZFYVE28, TEX13A, MPP4, TBP, FLT1, CXCL10, EFHB, SDHAF1, TTC36, DUSP16, SLC16A5, MOB2, BRCC3, FOXJ3, SOWAHA, UPB1, PPP2R1A, MRPS9, NKIRAS1, ARG2, KCTD20,
GPX5, BOLA3, OTX2, LPCAT4, NKX3-2, GARNL3, IST1, CACNA1E, CYP2C18, TAFAZZIN, FAM124B, DENND2B, C1QTNF3, CEP63, CYP4F12, ANXA10, RPL3L, TNRC6B, ALG10, ESF1, ZCCHC18, RHBDF1, MYZAP, GRK1, RABGGTB,
HP, CA9, STMN4, PTPN4, TNFRSF13C, PSMA4

Decreased expression (263):
HCFC1, MC2R, EFNB3, AFM, SLC26A1, SYK, UBE2U, ABT1, ASPG, HRAS, MATK, TMEM51, ST3GAL5, ABRAXAS1, TRPC6, INCENP, NR0B2, CA5A, SYS1, HSPH1, RFC2, GPX3, HPGDS, TLR5, RASAL1,
LGMN, PIGK, INSR, TGFBR2, TRMT2A, ADAM18, NAGA, FKBP8, GALNS, PSMB4, GUSB, SLC30A2, VDAC2, ITPR2, HSD17B1, PDE10A, USE1, EFCAB7, HAPLN1, CYB5R4, SEPTIN14, LMTK2, BRK1, CIZ1, SOX8,
TRPV1, GATAD2A, SDR16C5, CLTRN, FCGRT, SLC17A5, NR1I2, TRIM63, ASS1, HEATR5B, ITPRIP, BMP7, RIMS4, HADHA, SLC66A1, SLC60A2, ENDOG, RAI1, EYA4, MIGA2, PNPLA7, MGAT4C, SLC34A3, ZDHHC19, DNTTIP1,
C9, PRODH2, CNGB3, RSF1, SFXN4, CYTH1, SNX8, MELTF, CNR2, GPR180, MCOLN3, DNAH7, AGMAT, SPSB4, FAM110C, GRHL2, STEAP2, SCN9A, MTR, RPL7A, ST3GAL1, SLC39A8, RHBDL3, FGB, MRPS2,
RNF208, TFF2, PPP1R17, SYNPO2L, FAM167A, MIS12, PNCK, FBP1, MTMR7, SAXO4, RENBP, GSTO2, EIF4A2, IGFALS, CSF1R, DDX3Y, GSG1L, FAM114A1, NR2E3, GPHA2, ATP1A1, FNDC5, RNF167, EEA1, GLT6D1,
KIF21B, AIFM3, SLC38A3, SYNPO2, AGAP1, S100A1, SPAM1, TMEM88, HNRNPU, NEUROG2, CAPSL, SNX32, ZNF780A, LRRC46, LRRN1, ARFGEF1, INSL5, CXXC5, MYORG, LYZL4, SPAG1, LRP2, SLC46A3, ATP2A3, CALML5,
MAP3K12, SH3TC2, MAP3K8, CERS2, DERA, NOCT, FTO, NRL, CASTOR1, STARD13, FOLR1, ARID3B, IGF2, PSMD2, ABCA13, LSM6, TRMT6, NUBP1, CLDN2, DIO1, ELAVL2, CST6, RRAGD, RO60, CASP1,
EGFL6, NEIL1, LRRC24, FUNDC1, LRRC4, RASSF3, EBI3, IGSF6, GPR50, APCS, MOB4, SMC1A, TPD52L2, DOK2, DCT, TAS2R1, N4BP3, ELOF1, CTSH, FGGY, HMGCS2, LKAAEAR1, EEF1G, TDRP, COPS8,
LIG3, PARP2, AGXT2, SLC38A6, TRAM1L1, CYP2W1, DPPA2, MAPK1, CCDC160, LSM4, AKAP6, SDC2, DBNDD2, ABCB4, LECT2, FAM110B, ZBED5, MAMDC4, PLAGL2, FAM219B, NKX2-1, AFP, ALPK3, TTC22, ZFP36L2,
TPH1, F10, UBTF, NEFH, CIMIP4, EPPK1, ROS1, PDC, APBB2, APOM, CEBPZ, PDZK1IP1, ASPM, ASXL3, SLFNL1, RBKS, FBXL8, H2BC7, KIF12, TRIM37, USP24, BMP2K, CLDN1, NTF4, RNF141,
HOXA3, TSPAN31, CLDN8, THOC2, ANAPC4, SAPCD2, SIX2, PGK2, PON1, MAFB, TMC8, NOX4, OR5D16
